LAMP3 KD human GSE29009 sample 1538
Homo sapiens, Enrichr library Gene Perturbations from GEO

Study: GSE29009
Set type: genes differentially expressed after knockdown, knockout, mutation or overexpression of the named gene
Resource: http://www.ncbi.nlm.nih.gov/geo/

Up-regulated or higher (290):
GPR37, CAV2, ALDH1B1, ARID5B, GRAMD1A, COMMD7, VCAN, CTDSP2, TGFBRAP1, ACTC1, CAV1, CRISPLD2, PPP1R18, TMUB1, P2RX5, MICA, VCL, KRT75, PSTPIP2, TNFAIP1, PHLDA2, SLC9A2, GSN, C5orf46, LIMA1,
SIK1, WWC1, REEP1, SH3RF2, MARCHF4, PLOD1, TUBGCP5, GBP1, DBNDD1, CHST13, TUBB6, TBC1D2, CALD1, CSRNP1, SPHK1, TAGLN, NOC2L, TPM4, ACTG2, TGFB2, SMCO4, HMG20B, CAPZB, TIMP2, TBXA2R,
PDLIM5, ARHGDIB, COL4A1, EVA1A, CNN2, SERPINE1, COL5A1, PXDN, TPM1, PHLDB1, RIGI, KLF6, GLIPR1, FHL3, ZFYVE26, DCBLD1, MSRB1, THBS1, FLNA, MYLK, CTXN1, BAMBI, TYMP, TTC17, ITGA5,
TNC, HACD1, SRF, TNFRSF12A, CHFR, SUN2, RAB32, SIDT2, DUSP14, RUSC2, GADD45A, GBP2, WEE1, CBR3, SPTAN1, CDK7, SERTAD2, CA12, SLC25A23, PRUNE2, COL4A2, IGFBP5, NCLN, ADAM19, PPP1R13L,
CXXC5, QPRT, RTL8C, HES4, MAP2K2, HSPB1, MED19, STOML1, LASP1, KIF26A, TENT5B, PALLD, KLHL36, EXT1, MSRB3, CORO1C, DUSP1, SLCO2A1, JPH2, CNN1, CAVIN1, IFI6, FLNB, SLC20A2, THY1,
BBOF1, OLFML2A, DDAH1, SYNC, DPYSL3, EHBP1L1, IL32, CNN3, KRT9, ACTA2, KRT17, ZYX, RASSF7, CCN1, GLIPR2, TNNC1, ACTN1, DIRC3, MEF2D, BCAT2, ASCC2, HACD2, NLRC5, SCML1, TEK,
TIMP3, ZNF556, LPP, PTGER4, MAMDC2, PGM2L1, FERMT2, ITGA11, MYL9, FZD2, CRIP2, NR2F6, JPT1, KRT8, ALPK2, CRYAB, CSPG4, NENF, STBD1, TPD52L1, HRCT1, FSCN1, TPM2, TRIO, CENPV,
PRR5L, KCNMB1, PDLIM3, PKMYT1, EDN1, NGF, NIPSNAP1, ACTG1P4, RNF150, AMY1C, CARD10, FDX2, SLC25A4, CGNL1, PRPSAP1, DKK3, POMGNT2, IGFBP7, F3, KCTD10, PLXNA3, ACTN4, IDH2, ITGAV, SLC44A2,
ALDOC, KRT14, MAPKBP1, MUC1, LIMS2, SLC2A6, PDLIM7, MYOF, STK39, BCAR1, LUZP1, NXN, TXNRD2, SLC2A1, SELENOM, CDH2, COL3A1, LRRC8A, SLC25A22, ACOX3, GAS6, CCDC6, SOX18, BTG2, IFFO2,
SPANXA2, NDST1, SUGCT, PHLDA3, COL1A1, TUFT1, MYH9, NINJ1, SPOCD1, ZDHHC7, CCM2, MUS81, XPO6, NKX2-5, NUAK2, CLIC3, ATP6V0E2, P3H2, TRIM47, TGFB1I1, TNS3, STK38, RPS6KB2, CPA3, NEXN,
KLF2, CD70, EDN2, IGFBP3, KIAA2013, TSPAN10, DAPK3, CCN2, CD81, FASN, ACTR2, GADD45B, NACC2, NREP, TRIP6, MICB, PIP5K1C, TACSTD2, KLHL18, MFSD12, WDR1, ERCC2, CCN5, PTMS, BGN,
KRT80, TRNP1, DUSP5, CRIM1, PIEZO1, KRT7, FSTL3, KRT16, CSRP1, GRAMD2B, MAP1B, EZR, SERTAD4-AS1, MRPL41, NUP210

Down-regulated or lower (310):
LRRC58 PDE3A CDK1 NT5E FOLR1 CYP1B1 RDH10 ANTXR2 CNST MYO10 FLJ43681 SNORD3D RGS17 RNU1-1 SLPI SLC4A7 NFXL1 TSPAN8 HSPA1A LAMP3 SEMA3A KIF5C BMP2 ISG20 DEK
NMRAL2P HOXA5 OSTC PI3 DHRS3 HYOU1 HSPE1 ALPL SEMA3F RXRA S100P BNIP2 SLC35E2B ANXA10 LINC00161 MMD MRPL48 RNA5S9 KCNK1 E2F5 SLC16A6 AHR IDI1 SEPHS1 GON7
MEIS3P1 RDX LSM5 IL11 IL24 SH2B3 NRP1 RNF113A EEIG2 MIR100HG BORA RAB5A PTPRM SCG5 GATA2 SLC2A3 ITPRIPL2 KIAA1549 BIVM HOOK1 PGBD3 MET PTGS2 H4C15 TSHZ2
FH DDX10 TSFM SLC35A1 SNCA IRAK2 GRSF1 ABHD3 CCL20 RTRAF SNAI2 NETO2 COA6 CT83 TBC1D9 CTIF UST CLDN12 CCN3 DCBLD2 GDF15 GNG11 BEX2 XK PDSS2
KLF9 TOR4A MN1 DKK1 CNTRL SH3GL2 ZBED1 RAP1GAP OLR1 FAM43A TTK NADK TMEM156 SLC31A2 CDH15 MALL PTTG3P EXOSC8 LRP8 ZNF165 ERRFI1 SLC1A1 GABARAPL1 CXCL8 COL4A5
IL1A SELENOI STX3 CDIN1 OSTCP2 SPINK4 H1-2 CNOT9 RN7SK DDIT3 DCUN1D3 RIPK4 COQ10B CCL2 MCCC1 RERG DNAJC12 F2RL1 EREG NRG4 NPAS2 MTHFS ANXA2P1 CXCL2 PRRC1
EDEM1 PDIA4 NMU DOLPP1 LYRM7 NEU4 TBC1D15 IL6 KRR1 NRBF2 ZDHHC6 ZNF395 PPTC7 RSPO3 KLF4 CEBPB CHD7 STARD3 ZFR GLRX RPS28 VEGFC COIL AKR1B10 KLHL5
RNF114 ATP2B1-AS1 B9D1 HACL1 NUSAP1 MAL2 CCNB1 ANKMY2 PSMD14 TFPI CD55 SLC38A2 RNF182 SCOC GMNN FER LIMCH1 RAB8B NFIL3 PRPSAP2 YES1 H3C8 LMOD3 ERH CDK14
CXCL1 RNVU1-7 TUSC1 IFIT2 GABRE NFE2L2 ITGB3BP SPG11 TMEM9 FOXQ1 HADH SUB1 RNU1-3 WIPI1 PREPL SERPINB8 KRT24 RPL23 CAPZA2 RNVU1-18 CHRAC1 SAT1 LYPD6B HDAC3 PDK4
LZIC STX1A PID1 UGDH PCMTD1 H2BC21 PBK STAMBPL1 IVNS1ABP TESC POLR3D H1-0 TEX30 NUP62CL VTRNA2-1 PERP SMNDC1 SPIN4 SUGT1 CENPK VGLL4 IFIT5 CTH H2AC6 PTP4A1
H2AX SPRY2 SECISBP2L UQCRBP1 EIF1B NAB1 TMEM41B PABIR2 CNOT11 H4C8 RBM34 ATG16L1 PLCXD1 FOXF2 RSBN1 CGA OAZ2 ANPEP H4C14 NACA4P HMGB2 ATF6 OTULINL H2BC11 EGR1
FCMR SPSB1 OASL ALCAM AOX1 MRPL13 ERLEC1 DOCK11 SCARA5 TNFRSF11B LCN2 SNORD3A RAB38 COQ8A CYP26B1 LOC644936 ACTR6 OSGIN2 MAP7D2 UBP1 ALDH3A1 GRAMD1B PLEK2 ETV4 RGS2
ITGA2 PHLDA1 PKIA RPL23A PLEKHA1 SLC35A5 CBFB SLC25A44 FBXO34 MLEC
